Set: CPC008 A549 6H-BRD-K05549170-10.0
Species: Homo sapiens
Database: Enrichr library LINCS L1000 Chem Pert
Set type: genes differentially expressed after treatment with a drug or compound
Resource: https://clue.io/

Up-regulated or higher (124):
ACO2, ALG8, AOX1, APMAP, ARHGAP28, ARHGAP35, ARID1A, ARMC6, ASF1A, ATAD2, ATF4, ATP2B3, ATP6V1F, B4GALT4, B9D2, BCKDHB, CA12, CCHCR1, CD24, CDC14B, CLCNKB, CLEC10A, CNOT1, CNOT8, COPS7B,
CXCL2, DDB2, DDX28, DLEC1, DNAH3, EBF2, EHD2, ETF1, FBLN1, FBXL12, FERMT2, FN1, FOXN1, FRZB, GABRQ, GAPDH, GFAP, HEATR1, HEBP1, HEXB, HLF, HLTF, HMBS, HMG20B, HSPA14,
HSPG2, HTT, HUNK, HUS1, IDS, IFNA10, IFT81, IL12A, IL16, IMPG1, INPP5K, IPO7, ITCH, ITGA2B, ITSN1, KCND3, KIR3DL1, KRIT1, KRT19P2, KRT31, KRT4, LAMA2, LAMB4, LHCGR, LOC100508797,
LONP2, LOXL2, LPCAT4, LRCH1, MAPKAPK2, MAPKBP1, MELK, MIIP, MTERF3, NABP1, NALF2, NEU2, NOX1, NPR2, NR0B1, NR0B2, NR2E3, NR4A3, NRXN2, OGFRL1, OPRM1, OR10J1, OTUB1, PAK2, PDLIM4,
PGRMC1, PIGC, PPP1R26, PRL, PROM1, RASGRF1, RASGRP3, RENBP, RETREG2, RNF19B, RREB1, SHTN1, SLC26A1, SYNRG, TAPBPL, TGOLN2, TM4SF1, TMEM161A, TMEM230, TMT1A, UBAP2L, WBP1L, ZNF16, ZNF329

Down-regulated or lower (105):
- ACOX1 (acyl-CoA oxidase 1)
- ACTB (actin beta)
- ADH1B (alcohol dehydrogenase 1B (class I), beta polypeptide)
- ADIPOR2 (adiponectin receptor 2)
- ADNP (activity dependent neuroprotector homeobox)
- AGPAT3 (1-acylglycerol-3-phosphate O-acyltransferase 3)
- ALG12 (ALG12 alpha-1,6-mannosyltransferase)
- AMBN (ameloblastin)
- AMBP (alpha-1-microglobulin/bikunin precursor)
- ANKRD10 (ankyrin repeat domain 10)
- APLP2 (amyloid beta precursor like protein 2)
- APOBEC3G (apolipoprotein B mRNA editing enzyme catalytic subunit 3G)
- APPBP2 (amyloid beta precursor protein binding protein 2)
- ARF1 (ARF GTPase 1)
- ARHGAP25 (Rho GTPase activating protein 25)
- ARHGAP33 (Rho GTPase activating protein 33)
- BRF1 (BRF1 general transcription factor IIIB subunit)
- CA14 (carbonic anhydrase 14)
- CALM1 (calmodulin 1)
- CAPN3 (calpain 3)
- CAPZB (capping actin protein of muscle Z-line subunit beta)
- CASP3 (caspase 3)
- CCDC28B (coiled-coil domain containing 28B)
- CCDC40 (coiled-coil domain 40 molecular ruler complex subunit)
- CDH17 (cadherin 17)
- CENPM (centromere protein M)
- CEP83 (centrosomal protein 83)
- CEP85 (centrosomal protein 85)
- CHRNG (cholinergic receptor nicotinic gamma subunit)
- CISD1 (CDGSH iron sulfur domain 1)
- CLCN3 (Cl-/H+ antiporter 3)
- COG7 (component of oligomeric golgi complex 7)
- COL1A2 (collagen type I alpha 2 chain)
- COX5A (cytochrome c oxidase subunit 5A)
- CPB2 (carboxypeptidase B2)
- CREBZF (CREB/ATF bZIP transcription factor)
- CROCC (ciliary rootlet coiled-coil, rootletin)
- CRYGB (crystallin gamma B)
- CRYGC (crystallin gamma C)
- CX3CR1 (C-X3-C motif chemokine receptor 1)
- CXCR3 (C-X-C motif chemokine receptor 3)
- CXCR4 (C-X-C motif chemokine receptor 4)
- DBH (dopamine beta-hydroxylase)
- DDX3X (DEAD-box helicase 3 X-linked)
- DDX41 (DEAD-box helicase 41)
- DGKZ (diacylglycerol kinase zeta)
- DIAPH3 (diaphanous related formin 3)
- DLG5 (discs large MAGUK scaffold protein 5)
- DNAH9 (dynein axonemal heavy chain 9)
- DNAI1 (dynein axonemal intermediate chain 1)
- DNAJC8 (DnaJ heat shock protein family (Hsp40) member C8)
- EGFR (epidermal growth factor receptor)
- EHD3 (EH domain containing 3)
- ELAVL1 (ELAV like RNA binding protein 1)
- EMC8 (ER membrane protein complex subunit 8)
- EMP1 (epithelial membrane protein 1)
- EPB41L1 (erythrocyte membrane protein band 4.1 like 1)
- EXOG (exo/endonuclease G)
- FAM13A (family with sequence similarity 13 member A)
- FANCI (FA complementation group I)
- FFAR2 (free fatty acid receptor 2)
- FHL1 (four and a half LIM domains 1)
- FKBP2 (FKBP prolyl isomerase 2)
- FLOT1 (flotillin 1)
- FOXD3 (forkhead box D3)
- FOXO4 (forkhead box O4)
- GADD45A (growth arrest and DNA damage inducible alpha)
- GRIK5 (glutamate ionotropic receptor kainate type subunit 5)
- GRIN1 (glutamate ionotropic receptor NMDA type subunit 1)
- GYPB (glycophorin B (MNS blood group))
- H2BC11 (H2B clustered histone 11)
- H3C8 (H3 clustered histone 8)
- HBB (hemoglobin subunit beta)
- HFE (homeostatic iron regulator)
- HGSNAT (heparan-alpha-glucosaminide N-acetyltransferase)
- IDS (iduronate 2-sulfatase)
- IGFBP3 (insulin like growth factor binding protein 3)
- IL1B (interleukin 1 beta)
- IL4R (interleukin 4 receptor)
- INPP5D (inositol polyphosphate-5-phosphatase D)
- JPT2 (Jupiter microtubule associated homolog 2)
- KAT7 (lysine acetyltransferase 7)
- KDELR2 (KDEL endoplasmic reticulum protein retention receptor 2)
- KHDRBS3 (KH RNA binding domain containing, signal transduction associated 3)
- MAMLD1 (mastermind like domain containing 1)
- NPRL2 (NPR2 like, GATOR1 complex subunit)
- NR1I2 (nuclear receptor subfamily 1 group I member 2)
- NUSAP1 (nucleolar and spindle associated protein 1)
- OSGIN1 (oxidative stress induced growth inhibitor 1)
- PCM1 (pericentriolar material 1)
- PIK3R4 (phosphoinositide-3-kinase regulatory subunit 4)
- PRR15L (proline rich 15 like)
- PRY (PTPN13 like Y-linked)
- PSMA7 (proteasome 20S subunit alpha 7)
- RAB21 (RAB21, member RAS oncogene family)
- RASGRP2 (RAS guanyl releasing protein 2)
- RBM6 (RNA binding motif protein 6)
- RETREG2 (reticulophagy regulator family member 2)
- RHOV (ras homolog family member V)
- SLC35A1 (solute carrier family 35 member A1)
- SPR (sepiapterin reductase)
- TNFRSF4 (TNF receptor superfamily member 4)
- TRIB1 (tribbles pseudokinase 1)
- UBR5 (ubiquitin protein ligase E3 component n-recognin 5)
- YWHAQ (tyrosine 3-monooxygenase/tryptophan 5-monooxygenase activation protein theta)
